Organism: Homo sapiens
Source: Enrichr library LINCS L1000 Chem Pert
Set type: genes differentially expressed after treatment with a drug or compound
Resource: https://clue.io/

Up-regulated or higher (31):
ZNF586, MDFIC, PDGFRA, NEK7, CAP2, SYT1, TSPAN5, FBN1, MAGED1, CDH11, KCNN4, STX1A, SERPINE2, HECA, FGFR1, SOX4, SMAD3, RAB11FIP1, SDC2, HLA-B, LGR4, AKAP13, PLCB1, TFPI, ENPP1,
NOTCH2NLA, RHOBTB3, GMPR, LPAR6, STON1, PDGFC

Down-regulated or lower (30):
GAL PRKAR2B IGHD QDPR STMN2 SCG2 HSPA1A CXCL8 IGKV1-5 MMP10 SORD KRT7 CDC25A DDIT4 CXADR C3 CLDN7 PDE10A ZFP36L2 PRKCH GATAD2A CCL19 CLU IGL CHAC1
SERPING1 PIP MAGEA6 IGLV2-23 LIMCH1

Gene set: LJP005 HS578T 3H-buparlisib-3.33
